# Entecavir (monohydrate)_AsPC-1

Organism: Homo sapiens
Source: Harmonizome dataset Tahoe Therapeutics Tahoe 100M Perturbation Atlas
Set type: drug perturbation
Association: gene-drug perturbation associations by differential expression of gene following drug perturbation
Measurement: gene expression by RNA-seq

Entecavir (monohydrate) perturbation in AsPC-1 cell line (Tahoe Therapeutics)

Increased expression (100):
- NDRG1 (N-myc downstream regulated 1)
- FLNB (filamin B)
- ERRFI1 (ERBB receptor feedback inhibitor 1)
- ESYT2 (extended synaptotagmin 2)
- GRB10 (growth factor receptor bound protein 10)
- UBA6 (ubiquitin like modifier activating enzyme 6)
- MAP4K4 (mitogen-activated protein kinase kinase kinase kinase 4)
- ITGA6 (integrin subunit alpha 6)
- EFNA5 (ephrin A5)
- TSC22D2 (TSC22 domain family member 2)
- SPAG9 (sperm associated antigen 9)
- FNDC3B (fibronectin type III domain containing 3B)
- FAM3C (FAM3 metabolism regulating signaling molecule C)
- ERO1A (endoplasmic reticulum oxidoreductase 1 alpha)
- ITPRID2 (ITPR interacting domain containing 2)
- PSD3 (pleckstrin and Sec7 domain containing 3)
- FAM13A (family with sequence similarity 13 member A)
- CORO1C (coronin 1C)
- MBOAT2 (membrane bound glycerophospholipid O-acyltransferase 2)
- ABTB2 (ankyrin repeat and BTB domain containing 2)
- DOCK5 (dedicator of cytokinesis 5)
- FGD6 (FYVE, RhoGEF and PH domain containing 6)
- PICALM (phosphatidylinositol binding clathrin assembly protein)
- BNIP3L (BCL2 interacting protein 3 like)
- PTPN12 (protein tyrosine phosphatase non-receptor type 12)
- SMAD3 (SMAD family member 3)
- SMURF1 (SMAD specific E3 ubiquitin protein ligase 1)
- DCBLD2 (discoidin, CUB and LCCL domain containing 2)
- UACA (uveal autoantigen with coiled-coil domains and ankyrin repeats)
- NAMPT (nicotinamide phosphoribosyltransferase)
- GLS2 (glutaminase 2)
- RICTOR (RPTOR independent companion of MTOR complex 2)
- DPY19L1 (dpy-19 like C-mannosyltransferase 1)
- TRRAP (transformation/transcription domain associated protein)
- NPTN (neuroplastin)
- ATP13A3 (ATPase 13A3)
- B4GALT5 (beta-1,4-galactosyltransferase 5)
- EZR (ezrin)
- LMTK2 (lemur tail kinase 2)
- PELI1 (pellino E3 ubiquitin protein ligase 1)
- CHST11 (carbohydrate sulfotransferase 11)
- ANXA1 (annexin A1)
- FOXO1 (forkhead box O1)
- SEMA3C (semaphorin 3C)
- VCAN (versican)
- ZEB1 (zinc finger E-box binding homeobox 1)
- STK39 (serine/threonine kinase 39)
- SGMS2 (sphingomyelin synthase 2)
- ZNF292 (zinc finger protein 292)
- ATP2B4 (ATPase plasma membrane Ca2+ transporting 4)
- FMNL2 (formin like 2)
- PTPRR (protein tyrosine phosphatase receptor type R)
- SPATS2L (spermatogenesis associated serine rich 2 like)
- ATP2B1 (ATPase plasma membrane Ca2+ transporting 1)
- PRAG1 (PEAK1 related, kinase-activating pseudokinase 1)
- ACTR3 (actin related protein 3)
- TRIO (trio Rho guanine nucleotide exchange factor)
- FAM107B (family with sequence similarity 107 member B)
- TGM2 (transglutaminase 2)
- PDE8A (phosphodiesterase 8A)
- MUC17 (mucin 17, cell surface associated)
- HIVEP2 (HIVEP zinc finger 2)
- TMCC3 (transmembrane and coiled-coil domain family 3)
- EGFR (epidermal growth factor receptor)
- TBC1D8 (TBC1 domain family member 8)
- ARL5B (ARF like GTPase 5B)
- APLP2 (amyloid beta precursor like protein 2)
- OGT (O-linked N-acetylglucosamine (GlcNAc) transferase)
- PAG1 (phosphoprotein membrane anchor with glycosphingolipid microdomains 1)
- SEPTIN10 (septin 10)
- ETS1 (ETS proto-oncogene 1, transcription factor)
- ARHGEF12 (Rho guanine nucleotide exchange factor 12)
- FAT1 (FAT atypical cadherin 1)
- CCNL1 (cyclin L1)
- ARHGAP42 (Rho GTPase activating protein 42)
- EPAS1 (endothelial PAS domain protein 1)
- YWHAZ (tyrosine 3-monooxygenase/tryptophan 5-monooxygenase activation protein zeta)
- ANO6 (anoctamin 6)
- CNOT2 (CCR4-NOT transcription complex subunit 2)
- IGFBP3 (insulin like growth factor binding protein 3)
- YAP1 (Yes1 associated transcriptional regulator)
- ITPR3 (inositol 1,4,5-trisphosphate receptor type 3)
- TBL1XR1 (TBL1X/Y related 1)
- PCSK5 (proprotein convertase subtilisin/kexin type 5)
- AHR (aryl hydrocarbon receptor)
- PPARD (peroxisome proliferator activated receptor delta)
- PARD3 (par-3 family cell polarity regulator)
- TUFT1 (tuftelin 1)
- RAPGEF2 (Rap guanine nucleotide exchange factor 2)
- SLC5A3 (solute carrier family 5 member 3)
- ITGAV (integrin subunit alpha V)
- SPRED2 (sprouty related EVH1 domain containing 2)
- TPM3 (tropomyosin 3)
- EEF1A1 (eukaryotic translation elongation factor 1 alpha 1)
- KDM6A (lysine demethylase 6A)
- INSIG2 (insulin induced gene 2)
- MSN (moesin)
- MYH9 (myosin heavy chain 9)
- TCF7L2 (transcription factor 7 like 2)
- NFAT5 (nuclear factor of activated T cells 5)

Decreased expression (100):
- TMSB10 (thymosin beta 10)
- ARPC1B (actin related protein 2/3 complex subunit 1B)
- VIM (vimentin)
- PTMA (prothymosin alpha)
- TPT1 (tumor protein, translationally-controlled 1)
- PABPC1 (poly(A) binding protein cytoplasmic 1)
- ACTG1 (actin gamma 1)
- S100A10 (S100 calcium binding protein A10)
- HSPA5 (heat shock protein family A (Hsp70) member 5)
- HMGA1 (high mobility group AT-hook 1)
- GAPDH (glyceraldehyde-3-phosphate dehydrogenase)
- EIF1 (eukaryotic translation initiation factor 1)
- S100A6 (S100 calcium binding protein A6)
- ARPC1A (actin related protein 2/3 complex subunit 1A)
- ARL6IP1 (ARL6 interacting reticulophagy regulator 1)
- FTL (ferritin light chain)
- RPS3 (ribosomal protein S3)
- S100A4 (S100 calcium binding protein A4)
- RPL35A (ribosomal protein L35a)
- KRT18 (keratin 18)
- RPL12 (ribosomal protein L12)
- LAMB3 (laminin subunit beta 3)
- RPS13 (ribosomal protein S13)
- SLC35F3 (solute carrier family 35 member F3)
- RPLP2 (ribosomal protein lateral stalk subunit P2)
- RPL31 (ribosomal protein L31)
- RPL37A (ribosomal protein L37a)
- GREB1L (GREB1 like retinoic acid receptor coactivator)
- B2M (beta-2-microglobulin)
- RPL34 (ribosomal protein L34)
- RPS8 (ribosomal protein S8)
- UBC (ubiquitin C)
- RPL8 (ribosomal protein L8)
- RPL11 (ribosomal protein L11)
- RPS23 (ribosomal protein S23)
- S100A11 (S100 calcium binding protein A11)
- RPS27A (ribosomal protein S27a)
- TMBIM1 (transmembrane BAX inhibitor motif containing 1)
- RPS21 (ribosomal protein S21)
- RPS14 (ribosomal protein S14)
- RABGEF1 (RAB guanine nucleotide exchange factor 1)
- RPS27 (ribosomal protein S27)
- RPLP1 (ribosomal protein lateral stalk subunit P1)
- GFPT1 (glutamine--fructose-6-phosphate transaminase 1)
- MYL12B (myosin light chain 12B)
- RPS6 (ribosomal protein S6)
- RPL32 (ribosomal protein L32)
- HDLBP (high density lipoprotein binding protein)
- RPL37 (ribosomal protein L37)
- INPP4B (inositol polyphosphate-4-phosphatase type II B)
- RPL26 (ribosomal protein L26)
- TMSB4X (thymosin beta 4 X-linked)
- TM4SF1 (transmembrane 4 L six family member 1)
- RPL7A (ribosomal protein L7a)
- LMO7 (LIM domain 7)
- KIF5B (kinesin family member 5B)
- CD2AP (CD2 associated protein)
- GNAS (GNAS complex locus)
- HERC4 (HECT and RLD domain containing E3 ubiquitin protein ligase 4)
- RPL23 (ribosomal protein L23)
- PITPNC1 (phosphatidylinositol transfer protein cytoplasmic 1)
- RPS19 (ribosomal protein S19)
- F3 (coagulation factor III, tissue factor)
- GARS1 (glycyl-tRNA synthetase 1)
- CD55 (CD55 molecule (Cromer blood group))
- AP3B1 (adaptor related protein complex 3 subunit beta 1)
- KRT8 (keratin 8)
- RPL19 (ribosomal protein L19)
- PGK1 (phosphoglycerate kinase 1)
- RPS25 (ribosomal protein S25)
- EPCAM (epithelial cell adhesion molecule)
- RASAL2 (RAS protein activator like 2)
- RPS24 (ribosomal protein S24)
- CAP1 (cyclase associated actin cytoskeleton regulatory protein 1)
- RPL36A (ribosomal protein L36a)
- PERP (p53 apoptosis effector related to PMP22)
- ANXA2 (annexin A2)
- RPS29 (ribosomal protein S29)
- RPLP0 (ribosomal protein lateral stalk subunit P0)
- RRBP1 (ribosome binding protein 1)
- AKAP12 (A-kinase anchoring protein 12)
- TAX1BP1 (Tax1 binding protein 1)
- UQCRB (ubiquinol-cytochrome c reductase binding protein)
- EIF5B (eukaryotic translation initiation factor 5B)
- RPL30 (ribosomal protein L30)
- RPL9 (ribosomal protein L9)
- TAF1D (TATA-box binding protein associated factor, RNA polymerase I subunit D)
- LY6E (lymphocyte antigen 6 family member E)
- POTEF (POTE ankyrin domain family member F)
- RPL7 (ribosomal protein L7)
- SH3BGRL3 (SH3 domain binding glutamate rich protein like 3)
- RPL5 (ribosomal protein L5)
- RACK1 (receptor for activated C kinase 1)
- NPSR1 (neuropeptide S receptor 1)
- RPL13A (ribosomal protein L13a)
- RPL36 (ribosomal protein L36)
- RPL10A (ribosomal protein L10a)
- RSL1D1 (ribosomal L1 domain containing 1)
- EIF2S2 (eukaryotic translation initiation factor 2 subunit beta)
- RPL27A (ribosomal protein L27a)
